Gene list: PRKCZ knockdown 96h HT29
Species: Homo sapiens
Database: Enrichr library L1000 Kinase and GPCR Perturbations
Set type: genes differentially expressed after knockdown, knockout, mutation or overexpression of the named gene
Resource: https://clue.io/

Up-regulated or higher (300):
CIAO1, FKBPL, CTAG2, DGCR11, DVL2, RPS27, SP110, WIZ, THOC6, PMFBP1, HTR7, STXBP5L, SMG6, RABEPK, VPS53, SCN10A, LOC92249, BBS9, ELSPBP1, TRPV5, GFER, SEC24B, SEMA4G, MFN1, CPVL,
OR7A5, MTA2, ATP7B, SLC26A1, SIGLEC8, CACTIN, MTHFR, OR10H1, PDX1, KRT31, ATP10B, ABCD1, FBLN2, DIMT1, POLR3E, TEC, PARP12, SH3BP4, PCCA, ZNF324B, RPS20, CLDN9, LILRA3, RPS2P45, VAV1,
IL23A, RAB5IF, DOK3, KLHL28, NIPAL2, G3BP1, MAP2K5, TRPC7, TAAR3P, OPCML, SIM2, ZNF446, SLC26A2, KRT38, ARHGEF40, GABRB2, NGDN, BTG3, PRKCE, CDYL, MSI1, GP5, MZF1, GNL2, PEX16,
PPIA, CCDC7, CACNA1F, YLPM1, NPC1, NOL10, GDAP2, CROCC, EEF1A1, CDH7, NELFA, TMEM33, VDAC1, SQOR, MAP2K4, SPACA1, GLP2R, RNPS1, SLC25A10, TAF9B, SLC25A1, HLA-DOB, CEP131, PARG, NXPH4,
LOC729164, HS3ST3B1, IBA57, ATIC, LINC00597, LIMA1, MTHFD2, FOXO3, SEPTIN2, GPR162, FXYD7, RPS4X, RPS12, CYP4F12, RABEP2, CEP290, RING1, DDIT4, MSRA, MAS1, BRS3, ASIC1, MTMR10, MISP, IKZF1,
RNF126, SMR3B, TSPY1, MTHFD2L, WWOX, WDR59, SLC6A5, RABL6, TMEM184C, SLC2A8, RORB, TPT1, QPRT, ADARB2, MAL, ZNF550, ADRA2C, UMPS, LOC399904, SSX3, PDE7B, OPRL1, PDE6A, FAM149B1, KLF17P1,
HIVEP3, SOX21, ADAMTS13, JUN, TSEN2, ZNF286A, ACOT11, ZBP1, AFF3, PDCD2, GRIA4, ZCWPW1, TTC21B, FZD9, LDHA, CIRSR, KCNK10, TMEM161A, BIN3-IT1, MEF2D, RREB1, DCAF10, TCP11, MAB21L1, ZMYM1,
PRKG2, PTPRH, MYBPC3, EBF2, HRH2, CCR8, GDF11, SEC23IP, OR7C2, ZKSCAN5, NR6A1, DNAJC4, PPFIBP2, ZMYM6, CYP11B2, CDK9, RACK1, OR10C1, BARX2, ELAC1, H2AC4, SPAG11A, SLC26A3, KIF25-AS1, UBE3B,
USP18, KIR2DL1, PCDHGA9, CUEDC2, TNXB, PPDPF, MUSK, RPL18, CPSF6, SERPINA3, C22orf31, CRYBB3, DSCAM, KCTD17, XAB2, KCND1, RBM41, WDR70, LPO, PSMF1, IFIT1, PLSCR2, IFI35, C3orf18, PADI1,
PBRM1, SLC5A5, TMPRSS5, CCT6B, ITPKA, NEK3, EMX1, KRT33B, CANT1, TUBB7P, PPIL6, TOP3A, APOBEC3C, DOP1B, RPS10, A2M, C1orf105, KREMEN2, DHRS7, UTP3, STK10, HRG, CEACAM6, LETM1, HSD17B7,
TRPM2, ZIM2, TTLL5, URB1, LARS2, RPL39, GML, GK, SLC24A2, SCYL3, RPAIN, TACR1, FARS2, KSR1, ZNF205-AS1, BICDL1, KRT35, JAK3, UGDH, BIRC2, RAP1GAP, CSTF2, WNT6, KCNB1, HERC6,
PDCD4, TNR, PNMA3, POU2F1, MC2R, FXN, LPIN1, NUDT13, SLC6A9, POU3F3, DCAF15, PRKAG2, SDK2, TRAPPC3, KRT85, PEAK1, ACADSB, TSC22D3, CYP7A1, HOXB5, PDCD6, PRX, CDK7, XPOT, MED9

Down-regulated or lower (300):
ADAM3A, ADD1, ADGB, ADGRG1, AGER, AGL, AKAP5, AKIRIN2-AS1, ALG12, AMELY, ANKRD1, ANKRD36BP2, ANKS1B, AP4E1, APC2, APPBP2, ARCN1, ARMCX4, ASPHD1, ATP6V0A4, AVL9, B3GALNT1, BAG1, BCL2, BEST2,
BRAP, BTG4, BUB1, C11orf58, C1orf116, C2CD5, CACNA1A, CACNA1G, CALM1, CCT8L2, CD36, CDH20, CDK20, CDY1, CELA2A, CELF3, CENPA, CENPT, CFHR5, CFL1, CIDEA, CMKLR2, CMPK1, COLEC10, COQ8B,
CRELD2, CSRP1, CTRL, CYB561, CYCS, CYLC1, CYLC2, CYLD, CYP2R1, CYTL1, DCK, DDRGK1, DEPDC1, DESI2, DGCR8, DGKE, DHX34, DLEU1, DLG2, DMC1, DNAH3, DNAJB12, DONSON, DOT1L, DUSP3,
E2F1, EFCC1, EFR3B, EIF4G2, ENTPD4, EPB41L4A, EPHA1, FAM224A, FAM89B, FCF1, FFAR3, FGF12, FGF16, FICD, FIRRM, FKBP15, FN1, FOXN1, FOXP3, FOXRED2, FRY, FSTL3, GABBR1, GAN, GAS8-AS1,
GATA3, GGA3, GJB3, GLRB, GMEB2, GMPPB, GNB1, GOSR2, GP6, GPR85, GRM1, GTSE1, H2BC9, H4C13, HEXA-AS1, HJURP, HNRNPH3, HOXD10, HRH4, HSPA8, HUS1, HYAL4, IAPP, IARS2, IFNA5,
IMPG2, IPPK, IRAK1, IRS4, ISOC1, ITM2B, KCNC3, KCNE5, KCNV2, KIAA1661, KIF24, KIF2A, KIFBP, KLHL22, KLK14, KNL1, KRT1, LBR, LCP1, LDHAL6B, LILRA6, LIMK1, LINC00574, LINC00837, LOC100129648,
LOC1720, LOC51145, LYZL6, MADD, MAGEC2, MAP3K10, MAP3K5, MAP3K6, MAP3K7, MAPKAPK2, MAPKAPK5, MBD4, MCF2L2, MED17, MED8, MGAT5, MGC13053, MIA2, MLNR, MOBP, MORC1, MORF4L1, MOS, MROH9, MRPL13,
MRPL52, MRPS2, MS4A5, MTNR1A, MTO1, MTOR, MTSS1, NAGK, NDRG4, NDUFA3, NECTIN1, NLE1, NOL8, NRF1, NUMB, OGFRL1, OLAH, OTUD4, OVOL2, P2RY4, PALS2, PAPPA, PARP8, PART1, PDE6C,
PHF2, PHTF1, PIH1D1, PITX3, PLEKHH3, PPP2R3B, PPP6R2, PPY2P, PRORP, PRRG2, PSMA1, PSMD5, PUM3, PURG, PYGO1, QPCTL, RAB1B, RAB27B, RAD51, RARS2, RBM34, RBMXL2, RBMY2FP, RER1, RFNG,
RFPL3S, RGR, RNF123, RNF138, RPL27, RPL3L, RPL9, RPS18, RPS3A, SBF1, SCNN1A, SECISBP2, SEMA4A, SEMA6B, SEPTIN11, SLAMF7, SLC10A3, SLC22A17, SLC25A21, SLC25A22, SLC25A31, SLC35A1, SLC39A1, SLC7A2, SLC9A2,
SMARCD3, SMPD1, SOX30, SPCS3, SPDEF, SPO11, SRSF10, SSR4, SSTR1, ST3GAL2, STEEP1, STOML1, STX11, STX17, TAF7L, TALDO1, TES, TGM2, THAP9, THRA, TIMM9, TM9SF3, TMEM176A, TMSB10, TNIP1,
TOGARAM1, TPT1P8, TRIB2, TRIP11, TRO, TSR2, TUSC3, UBE2D3, USH2A, VPS28, VPS35L, VSIG10, WNT2, WSB1, WSB2, WWC2, YBX3, ZKSCAN7, ZNF250, ZNF257, ZNF304, ZNF549, ZNF613, ZNF623, ZNF780B
